cicloheximide-3464
Homo sapiens, Harmonizome dataset CMAP Signatures of Differentially Expressed Genes for Small Molecules

Set type: small molecule perturbation
Association: gene-small molecule associations by differential expression of gene following small molecule perturbation
Measurement: gene expression by microarray

Increased expression (99):
- ADM (adrenomedullin)
- AMOTL2 (angiomotin like 2)
- ARID4A (AT-rich interaction domain 4A)
- ATF3 (activating transcription factor 3)
- BCOR (BCL6 corepressor)
- BHLHE40 (basic helix-loop-helix family member e40)
- BIRC3 (baculoviral IAP repeat containing 3)
- BRAP (BRCA1 associated protein)
- CCN1 (cellular communication network factor 1)
- CDKN2AIP (CDKN2A interacting protein)
- CDKN2D (cyclin dependent kinase inhibitor 2D)
- CHST11 (carbohydrate sulfotransferase 11)
- CLCF1 (cardiotrophin like cytokine factor 1)
- CSF1 (colony stimulating factor 1)
- CYP1A1 (cytochrome P450 family 1 subfamily A member 1)
- CYP1B1 (cytochrome P450 family 1 subfamily B member 1)
- DENND4C (DENN domain containing 4C)
- DLX2 (distal-less homeobox 2)
- DNAJC6 (DnaJ heat shock protein family (Hsp40) member C6)
- DTNA (dystrobrevin alpha)
- DUSP1 (dual specificity phosphatase 1)
- DUSP6 (dual specificity phosphatase 6)
- ENC1 (ectodermal-neural cortex 1)
- EPHA2 (EPH receptor A2)
- EPHA4 (EPH receptor A4)
- EPHB3 (EPH receptor B3)
- FLRT3 (fibronectin leucine rich transmembrane protein 3)
- FRMD4B (FERM domain containing 4B)
- GADD45A (growth arrest and DNA damage inducible alpha)
- GADD45B (growth arrest and DNA damage inducible beta)
- H1-2 (H1.2 linker histone, cluster member)
- H1-3 (H1.3 linker histone, cluster member)
- H2AC11 (H2A clustered histone 11)
- H2AC13 (H2A clustered histone 13)
- H2AC14 (H2A clustered histone 14)
- H2AC25 (H2A clustered histone 25)
- H2AC6 (H2A clustered histone 6)
- H2BC10 (H2B clustered histone 10)
- H2BC11 (H2B clustered histone 11)
- H2BC12L (H2B clustered histone 12 like)
- H2BC17 (H2B clustered histone 17)
- H2BC21 (H2B clustered histone 21)
- H2BC4 (H2B clustered histone 4)
- H2BC5 (H2B clustered histone 5)
- H2BC6 (H2B clustered histone 6)
- H2BC7 (H2B clustered histone 7)
- H2BC8 (H2B clustered histone 8)
- H2BC9 (H2B clustered histone 9)
- H3C10 (H3 clustered histone 10)
- H3C2 (H3 clustered histone 2)
- H4C8 (H4 clustered histone 8)
- HOXC13 (homeobox C13)
- ICAM1 (intercellular adhesion molecule 1)
- ID1 (inhibitor of DNA binding 1)
- ID2 (inhibitor of DNA binding 2)
- ID3 (inhibitor of DNA binding 3)
- ID4 (inhibitor of DNA binding 4)
- INTS6 (integrator complex subunit 6)
- IRF1 (interferon regulatory factor 1)
- JUN (Jun proto-oncogene, AP-1 transcription factor subunit)
- JUNB (JunB proto-oncogene, AP-1 transcription factor subunit)
- KIAA0513 (KIAA0513)
- KLF10 (KLF transcription factor 10)
- KLF5 (KLF transcription factor 5)
- MAFF (MAF bZIP transcription factor F)
- MT1F (metallothionein 1F)
- NFKBIE (NFKB inhibitor epsilon)
- OR2B6 (olfactory receptor family 2 subfamily B member 6)
- OVOL1 (ovo like transcriptional repressor 1)
- OVOL2 (ovo like zinc finger 2)
- PER1 (period circadian regulator 1)
- PRKAB1 (protein kinase AMP-activated non-catalytic subunit beta 1)
- PRKRIP1 (PRKR interacting protein 1)
- PTCH1 (patched 1)
- RASSF1 (Ras association domain family member 1)
- RCOR3 (REST corepressor 3)
- RELB (RELB proto-oncogene, NF-kB subunit)
- RND1 (Rho family GTPase 1)
- SERTAD2 (SERTA domain containing 2)
- SIDT1 (SID1 transmembrane family member 1)
- SLC16A6 (solute carrier family 16 member 6)
- SNAPC1 (small nuclear RNA activating complex polypeptide 1)
- SOCS2 (suppressor of cytokine signaling 2)
- SOX9 (SRY-box transcription factor 9)
- SPRY4 (sprouty RTK signaling antagonist 4)
- SRCAP (Snf2 related CREBBP activator protein)
- TAP1 (transporter 1, ATP binding cassette subfamily B member)
- TCHH (trichohyalin)
- TGFA (transforming growth factor alpha)
- TGFB2 (transforming growth factor beta 2)
- TNFAIP3 (TNF alpha induced protein 3)
- TRAPPC14 (trafficking protein particle complex subunit 14)
- TUFT1 (tuftelin 1)
- TXNIP (thioredoxin interacting protein)
- VIPR1 (vasoactive intestinal peptide receptor 1)
- ZMYM5 (zinc finger MYM-type containing 5)
- ZNF329 (zinc finger protein 329)
- ZNF750 (zinc finger protein 750)
- ZXDC (ZXD family zinc finger C)

Decreased expression (98):
- MREG (melanoregulin)
- ALAS1 (5'-aminolevulinate synthase 1)
- FAM30A (family with sequence similarity 30 member A)
- FAM20B (FAM20B glycosaminoglycan xylosylkinase)
- SMURF2 (SMAD specific E3 ubiquitin protein ligase 2)
- CORT (cortistatin)
- MCM3AP-AS1 (MCM3AP antisense RNA 1)
- KCNS3 (potassium voltage-gated channel modifier subfamily S member 3)
- RPUSD2 (RNA pseudouridine synthase domain containing 2)
- TOP6BL (TOP6B like initiator of meiotic double strand breaks)
- MRS2 (magnesium transporter MRS2)
- GPBP1L1 (GC-rich promoter binding protein 1 like 1)
- FUT8 (fucosyltransferase 8)
- PRKX (protein kinase cAMP-dependent X-linked catalytic subunit)
- SACS (sacsin molecular chaperone)
- C5AR2 (complement C5a receptor 2)
- TRAK2 (trafficking kinesin protein 2)
- TMEM243 (transmembrane protein 243)
- OAZ2 (ornithine decarboxylase antizyme 2)
- RPL13P5 (ribosomal protein L13 pseudogene 5)
- C1orf174 (chromosome 1 open reading frame 174)
- LGR4 (leucine rich repeat containing G protein-coupled receptor 4)
- TESK2 (testis associated actin remodelling kinase 2)
- ASTN2 (astrotactin 2)
- GPR137B (G protein-coupled receptor 137B)
- GET1 (guided entry of tail-anchored proteins factor 1)
- ACVR2B (activin A receptor type 2B)
- HSPA2 (heat shock protein family A (Hsp70) member 2)
- RAD54L (RAD54 like)
- OPN3 (opsin 3)
- PDZK1 (PDZ domain containing 1)
- RNF44 (ring finger protein 44)
- EVL (Enah/Vasp-like)
- ZMAT3 (zinc finger matrin-type 3)
- SLC35C1 (solute carrier family 35 member C1)
- NPY1R (neuropeptide Y receptor Y1)
- ARB2A (ARB2 cotranscriptional regulator A)
- MXI1 (MAX interactor 1, dimerization protein)
- NR1H2 (nuclear receptor subfamily 1 group H member 2)
- SH2B3 (SH2B adaptor protein 3)
- AREL1 (apoptosis resistant E3 ubiquitin protein ligase 1)
- SPINK4 (serine peptidase inhibitor Kazal type 4)
- UNKL (unk like zinc finger)
- RNF38 (ring finger protein 38)
- ZNF32 (zinc finger protein 32)
- RCBTB1 (RCC1 and BTB domain containing protein 1)
- HGSNAT (heparan-alpha-glucosaminide N-acetyltransferase)
- AGBL5 (AGBL carboxypeptidase 5)
- SMUG1 (single-strand-selective monofunctional uracil-DNA glycosylase 1)
- TNNT1 (troponin T1, slow skeletal type)
- BPGM (bisphosphoglycerate mutase)
- RNF141 (ring finger protein 141)
- TUBA3C (tubulin alpha 3c)
- DEAF1 (DEAF1 transcription factor)
- XBP1 (X-box binding protein 1)
- CSK (C-terminal Src kinase)
- ROBO1 (roundabout guidance receptor 1)
- NCK2 (NCK adaptor protein 2)
- CCNI (cyclin I)
- UAP1 (UDP-N-acetylglucosamine pyrophosphorylase 1)
- MTIF2 (mitochondrial translational initiation factor 2)
- STK16 (serine/threonine kinase 16)
- BMP4 (bone morphogenetic protein 4)
- P2RY6 (pyrimidinergic receptor P2Y6)
- AGGF1 (angiogenic factor with G-patch and FHA domains 1)
- ERCC6L (ERCC excision repair 6 like DNA helicase)
- RAB8B (RAB8B, member RAS oncogene family)
- CCNG1 (cyclin G1)
- STARD7 (StAR related lipid transfer domain containing 7)
- BRINP3 (BMP/retinoic acid inducible neural specific 3)
- ASB13 (ankyrin repeat and SOCS box containing 13)
- PHTF1 (putative homeodomain transcription factor 1)
- CAMTA2 (calmodulin binding transcription activator 2)
- RGS19 (regulator of G protein signaling 19)
- EEIG1 (estrogen-induced osteoclastogenesis regulator 1)
- AGPAT5 (1-acylglycerol-3-phosphate O-acyltransferase 5)
- COCH (cochlin)
- MAP6D1 (MAP6 domain containing 1)
- E2F6 (E2F transcription factor 6)
- PLEKHO1 (pleckstrin homology domain containing O1)
- DNAJA1 (DnaJ heat shock protein family (Hsp40) member A1)
- NLK (nemo like kinase)
- EGLN3 (egl-9 family hypoxia inducible factor 3)
- EGR3 (early growth response 3)
- CHPF2 (chondroitin polymerizing factor 2)
- SLC38A2 (solute carrier family 38 member 2)
- ADGRA3 (adhesion G protein-coupled receptor A3)
- HSPA1A (heat shock protein family A (Hsp70) member 1A)
- TNFRSF21 (TNF receptor superfamily member 21)
- AP2M1 (adaptor related protein complex 2 subunit mu 1)
- NETO2 (neuropilin and tolloid like 2)
- ERMAP (erythroblast membrane associated protein (Scianna blood group))
- INSIG1 (insulin induced gene 1)
- HSPA8 (heat shock protein family A (Hsp70) member 8)
- CANT1 (calcium activated nucleotidase 1)
- B4GALNT1 (beta-1,4-N-acetyl-galactosaminyltransferase 1)
- MCRS1 (microspherule protein 1)
- RHOBTB1 (Rho related BTB domain containing 1)
